# VA-57-TF22_0.1uM

Organism: Homo sapiens
Source: Harmonizome dataset NIBR DRUG-seq U2OS MoA Box Gene Expression Profiles
Set type: drug perturbation
Association: gene-drug perturbation associations by differential expression of gene following drug perturbation
Measurement: gene expression by RNA-seq

Dose=0.1uM (Novartis)

Increased expression (1):
- MYL6 (myosin light chain 6)

Decreased expression (1):
MAGED1
